Set: MCF7 MK-5108 10UM 24H
Species: Homo sapiens
Database: Enrichr library Sciplex Drug Perturbation Signatures 2025
Set type: genes differentially expressed after treatment with a drug or compound
Resource: https://jaspar.elixir.no/

Up-regulated or higher (500):
AAK1, ABAT, ABCA12, ABCC3, ABHD3, ABL1, ABL2, ABTB2, ACER2, ACTG1, ACTN4, ACTR1A, ADAMTS19, ADNP, AEBP2, AFAP1, AFF4, AGAP1, AGFG1, AGR2, AKAP13, AKIRIN1, ALCAM, ANK3, ANKIB1,
ANKRD13C, ANXA3, ANXA4, AP1G1, APPBP2, ARF1, ARF4, ARHGAP11B, ARHGAP5, ARHGEF11, ARHGEF3, ARID3A, ARIH1, ARL15, ARL6IP1, ASCC3, ASTN2, ATG7, ATP2B1, ATP5F1E, ATXN1, ATXN2, AURKA, B4GALT1, BAX,
BAZ1A, BAZ2A, BAZ2B, BCAS2, BCAS3, BCKDHB, BCL2L1, BIRC6, BMPR2, BRD10, BRD3, BTBD9, CAB39, CALCR, CALM1, CALM2, CAPN8, CAPZB, CARMIL1, CASK, CCDC170, CCDC91, CCNB1, CCND1, CDC42BPB,
CDPF1, CERT1, CHD8, CLDN3, CLDN4, CLIP1, CLSTN1, CLTB, CLTC, CNNM2, CNNM4, COBL, COBLL1, COL4A5, COMMD10, COP1, COPE, COX8A, CPA6, CREBBP, CSDE1, CSNK1A1, CTBP2, CTNNA1, CTNND2,
CUEDC1, CUX1, CYRIB, DCAF5, DCAF7, DCUN1D1, DDX24, DIS3L2, DNAJC5, DNMBP, DPH6, DPYD, DSPP, DTNA, DUSP16, DYNLL2, EEF2, EEIG1, EEIG2, EIF1, EIF2AK2, EIF5, ELL, ELOF1, ENOX2,
ENSA, ERBB4, ERC2, ESYT2, ETF1, EXOC4, EZR, FAF2, FAM174B, FBXO11, FBXO22, FBXW11, FBXW7, FGF13, FLNA, FNDC3B, FOS, FOXJ3, FOXK1, FOXN3, FOXO3, FRAS1, FTH1, FUT8, G3BP1,
GALNT15, GAN, GBE1, GCLC, GDF15, GFUS, GIPC1, GLCCI1, GLRA3, GNA13, GNB1, GOLGA3, GOLGA4, GOLGB1, GPATCH2, GPHN, GPRC5A, GRINA, GSK3B, GSN, H2AC6, H2BC8, H3-3B, H3C4, HELZ2,
HERC4, HIBCH, HIPK2, HMMR, HNRNPAB, HNRNPD, HPCAL1, HS3ST3A1, HSP90AA1, INPP4B, IRS1, ITGB6, ITPKC, JARID2, JPT1, JUP, KDM5B, KIAA0513, KIAA0825, KIAA1217, KIF14, KIF5B, KLF3, KLF6, KLHDC10,
KMT2C, KPNA2, KPNA6, KRT10, KRT80, KTN1, LCORL, LGALS3, LMNA, LNX2, LOC112694756, LPGAT1, LPP, LRP10, LRRC58, LRRFIP1, LSG1, LSM4, LTAP1, LYPD6B, MACC1, MACROH2A1, MAN1A2, MAP2K4, MAP3K7,
MAP4, MAP4K3, MAP4K4, MAPKAP1, MARCHF7, MARK3, MAST4, MBD5, MCC, MCU, MDGA2, MDM2, MED13, MEIS1, MGLL, MIDEAS, MKNK1, MLPH, MPP2, MRPL13, MRPL41, MTCL2, MTHFR, MYADM, MYH9,
MYL6, MYO1B, MYO1E, NAA15, NALF1, NAV1, NCKAP5, NCOA3, NDUFAF6, NDUFS5, NEBL, NECTIN1, NEDD9, NHERF1, NIBAN2, NKTR, NOCT, NOS1AP, NPEPPS, NRBP1, NRDE2, NRIP1, NRP1, NT5C2, NUFIP2,
NUP210L, OASL, OPA3, PA2G4, PAN3, PAPSS2, PAWR, PCCA, PDE7A, PDLIM5, PDS5A, PDZRN3, PHLDA3, PHPT1, PIAS1, PIGU, PIK3R1, PIP5K1A, PLCB1, PLIN3, PLXNB2, PMM2, POLR2L, POTEF, PPFIA1,
PPL, PPM1D, PPP1R15B, PPP2CB, PPP2R2A, PPP2R2D, PPP2R5C, PPP2R5E, PPP4R3A, PRR11, PSD3, PSEN1, PSMD12, PSPC1, PTBP3, PTEN, PTK2, PTPN12, PTPN2, PTPRG, PTPRK, PUM1, PXDN, RAB10, RAB11FIP1,
RAB31, RAB7A, RACK1, RAD23B, RAP1B, RASAL2, RBM47, RBM6, RBMS1, RC3H1, RDX, REV3L, REXO2, RHBDD1, RHOC, RHOD, RIGI, RIOK3, RIPK1, RNF103-CHMP3, RNF19A, RPL15, RPL18, RPL19, RPL28,
RPL29, RPL30, RPL32, RPL35A, RPL37A, RPL38, RPL4, RPL8, RPS11, RPS15, RPS18, RPS27, RPS27L, RPS28, RPS29, RPS4X, RPS8, RRBP1, RUNX1, RYBP, S100A13, SAPCD2, SBNO1, SCAMP2, SCCPDH,
SEC16A, SEC31A, SEC62, SEPTIN7, SEPTIN9, SERINC5, SESN1, SESN2, SETD2, SIPA1L2, SKIL, SLC12A2, SLC20A2, SLC22A15, SLC25A21, SLC27A4, SLC39A9, SLC6A14, SLC71A2, SLC7A1, SLC9A1, SLMAP, SMAD3, SMC5, SMURF1,
SNX14, SOX4, SPAG9, SPATA13, SPATS2L, SPTBN1, SPTSSB, SQSTM1, SSBP2, ST3GAL1, STAT1, STAT3, SUMO2, SYT7, SYTL2, TAC4, TAOK3, TATDN1, TET3, TEX14, THSD4, TIMP3, TJP1, TLK2, TMEM131,
TMEM135, TMEM144, TMEM178B, TMEM87B, TMOD3, TNFRSF21, TNPO3, TOB1, TOM1L2, TOP1, TOP2A, TPD52, TPD52L1, TPM1, TPM4, TPT1, TPX2, TRAPPC12, TRIO, TRIP12, TSC22D2, TSPAN12, TTC1, TTC17, TUBB4B,
TXNRD1, U2SURP, UBAC2, UBAP2, UBC, UBE2D3, UBE2G1, UBE2H, UBE2N, UBE2R2, UBE3C, UBR3, UBR5, UBTF, UGDH, USP15, USP3, USP4, VCL, VMP1, VPS13B, VPS72, WAC, WDR33, WDR73,
WEE1, WWP2, XIAP, XKR6, XPO6, YWHAG, YWHAZ, ZBTB11, ZC3H13, ZC3HAV1, ZCCHC2, ZDHHC20, ZFAND3, ZFC3H1, ZFP64, ZKSCAN1, ZMIZ1, ZMYND8, ZNF185, ZNF217, ZNF516, ZNF609, ZNF91, ZNFX1, ZSWIM6

Down-regulated or lower (499):
PCYOX1 MRPS18B NFX1 BRAF EMC7 TBL1X EPRS1 KMT2A MAGI3 GALNT6 KCTD3 MAP3K5 EXT1 LARS1 USP22 HIP1 NBEAL1 MCM3AP FLOT1 LRIF1 FDPS SNRPD2 RAPH1 FREM2 DSTYK
GREB1L NELFCD MED12L ATP9A SF3B3 ZNRF1 ATP6AP1 TRAP1 PCDH7 RPLP1 FGD4 CCDC47 BPTF DDOST SACK1B BRIP1 CDC42BPA SLC15A4 MIB1 GATA3 TNRC18 RUVBL1 NPAS3 RNASE1 RABEP1
ADIPOR2 MSH2 LRIG1 CMSS1 PSMB1 NFATC2IP FANCA CELF1 CDT1 DDX6 ANAPC1 RAP1A ATL3 MPRIP GFRA1 TMEM64 ESR1 SDK1 PPP3CA HSPA5 BCAS4 CYB561 TARBP1 SKA2 RHOBTB3
PRSS23 UGGT2 APRT ICA1 PARD3 MYO5A RTN3 BMP7 KPNA3 CALR CTSD CHD7 ZC3H14 FAM234A SUPT16H TIAL1 GREB1 ECPAS RFX3 HEATR1 SHMT1 RAB30 ERP44 PAICS ZZZ3
STT3B SRP54 GPC6 VPS13A IFI6 NDC1 NDUFB2 PLOD2 ABCC5 SNX8 TRIM37 CTDSPL2 PPIB PPP3CB EHBP1 STAU2 LY6E ELOVL6 MBTPS1 MBTD1 PBX1 IRF3 DHCR7 RAD51B FAM217B
YWHAB GAPDH PLEKHA6 POLR1A RNF24 POLK NCAPG2 UBE4B AFG3L2 MIS18BP1 CSPP1 SCAF11 CENPK TXN2 MARVELD3 MYB SIDT1 PATJ PITRM1 MAZ RPS6 PGR CCSER1 NECAB1 OSBPL9
TMBIM6 IGFBP5 R3HDM2 BCL2 SCD WDHD1 SMIM44 DNA2 PRLR PLEC IDH2 SMYD3 SLF2 AMZ1 STK24 ITSN2 PBX3 TBC1D9 UNK RAD21 TMPO DHRS7B DSCAM TACC1 ENO1
ZNF367 ATP2A2 CHD1L DBI RPL14 RBM25 PRKAR1B EPHA4 POLA1 PCED1B CRADD CACUL1 CHD6 SNRPB BRWD1 ANXA2 CNOT6L NCAM2 IGF1R EIF4G1 MSI2 TTF2 PLPP3 PPCDC GNAS
TLN1 CHD9 ERBIN RBM28 TRPS1 PTGES3 PEAK1 TMEM150C NFIB NR3C1 HDAC8 AKAP9 TRIR BRCA1 LRP5 TPR POLA2 FANCI ZHX2 H2AJ ASAP1 LDLR DDX42 NOL11 MUC1
NUMA1 TMEM164 PIP4K2A RPN2 NPC2 MECOM HSPB1 RPRD1A SLC39A11 VRK1 SSR1 ELP2 DCPH1 SP3 LITAF NCOR1 PARD6B TRIP11 CACNG4 KNL1 UBE2B NUP160 PREX1 MRPS34 PUM2
CDV3 NSD2 ANO6 TUBB SHANK2 CAMSAP2 DNASE1L1 TUBGCP5 WWOX NHSL1 TTC39B AGO3 GRHL2 TPI1 NDUFV3 TTC3 GSE1 SSH2 MMS22L BMPR1A LRMDA RERE PDXDC1 GMPS CLSPN
LPCAT1 TLN2 EPC2 SFI1 GNA11 MALRD1 MGAT5 REEP3 CYBA ELF2 EIF3I GRN RPN1 TGOLN2 NT5C3A UBE2Z CSE1L CNOT1 AP2S1 SKIC3 LRP1B KIAA1958 IPO9 DEK PLEKHA7
EIF4G3 FANCC LMBR1 EPHA6 CGN KNTC1 TMEM205 TULP3 PTPRF UBA2 TNRC6B CATSPER2 MAN2A1 FBXL17 DIS3L DNAJC1 RBM15 GPBP1 CRTC1 NPNT SACK1H NMD3 JAK1 CMC2 SEMA3C
MACF1 FKBP3 BRI3BP USP37 POC1B AHNAK SMURF2 RNPS1 TOPBP1 DIDO1 SMARCC2 BSG NUP54 PLXDC2 FAM20B MEF2A ZBTB35 FGF12 PCNT SQLE AREG TOP6BL PDSS2 TOP2B TOGARAM1
SFXN2 PDIA4 ZNF875 MAP7 TFF1 PABPC1 SCUBE2 PHB2 COX4I1 TTF1 RBFOX2 ZNF75D PDIA6 CDKAL1 VEZT MACROD2 IGSF3 SYNE2 NUCKS1 THRB CBX5 SLC24A3 PRKAR2A P4HB ACSL3
ASF1B EIF2S3 SREBF2 CELSR1 XRCC5 MGRN1 PRKCA CANX UBR4 AARS1 MROH1 TMED10 HAUS1 ASH1L CCN5 RAB1B RRM1 ACAD10 VKORC1L1 LGR4 WIPF2 ADCY1 HSP90B1 ATAD2 PTGES2
AK1 GALNT1 LRSAM1 H2AZ2 SIPA1L1 SMARCC1 LDLRAD4 NCOA1 PDS5B DENR TUBD1 CENPP HMCN1 MAP3K20 RASA2 SRSF4 ABCA5 ALKBH5 MFSD11 CLSTN2 PSMD2 TTC39C GATAD1 ROCK2 HERC2
LAPTM4A FCHSD2 KRT18 TMEM245 NRG3 ARHGAP24 COXFA4 BRK1 RPS6KB1 MASTL CELSR2 ITGB3BP DOCK1 MLEC ZNF106 ELAPOR1 PCBP3 EZH2 RANBP9 CNOT6 EMP2 CYB561A3 NR2F2 FANCD2 DPY19L3
LLGL2 SLC39A6 XPO1 CNKSR3 CMIP SUCLG2 HELLS XBP1 MTHFD1 OS9 PDIA3 WIPF1 TMTC4 SNRNP200 ANKS1B SLC38A1 GNGT1 SGSM2 HDHD3 RPS21 SYCP2 TMCC1 HECTD1 DDX39B RMND1
ZMYM1 TELO2 MGAT4A CEP128 SFPQ NSMCE2 ERGIC1 RPRD2 SPIDR UBB RBL1 TENM3 TUBGCP2 RNF168 MCM4 ZNRF3 SLC7A2 CD81 TTC28 TIAM1 YWHAE ZNF785 PLD3 ARHGAP35
